Organism: Homo sapiens
Source: Harmonizome dataset LINCS L1000 CMAP CRISPR Knockout Consensus Signatures
Set type: gene perturbation
Association: gene-gene associations by differential expression of gene A following perturbation of gene B
Measurement: gene expression by L1000 assay

Increased expression (249):
E2F2 MAGEA3 RTN2 FCGBP ADI1 PDGFRA PEG3 FABP7 DLK1 FXYD3 MYBPC1 DHRS2 TSPAN8 PLA2G2A ASS1 AZGP1 TNNT1 TM4SF1 ATF3 ARID4A SLN SERPINE2 ZIC1 AGT NPY1R
TFPI RHOBTB3 TNNC1 SRPX PENK ABCA8 KLHL41 LCP1 ACTA1 H1-2 SFRP1 SCRG1 TTN DCN MAGEA12 MB MYL1 PLP1 ANXA6 ADD3 TFF3 SERPINA3 TPPP3 GABRP CKM
NRCAM EGR3 QPRT SGCE LGALS3 F3 SLC4A4 MYOT DOK5 SLC2A10 PUDP COL9A3 HEY1 H2BC12 S100P COQ8A PDZRN3 SOX10 CD99 THBS1 LUM ABHD6 TRIB2 EMP2 CRIP1
TNNI1 WWTR1 FABP4 UGT2B28 NPTX2 CYTL1 STAP2 MAGEA1 PKIA SLC26A2 S100B LGALS13 KRT19 ANK2 ITM2A SERPINA5 HSD17B2 DCT IGFBP4 HMGCS2 ID3 DDX11 PSCA GAS1 PODXL
AK1 DCHS1 MYOZ2 TMT1A FRZB LGALS3BP AOX1 ACTN2 TNNC2 CDKN2C ISLR CFI TENT5A FBLN5 THBS4 PAPSS2 DNAJA3 MYL2 IARS2 CFH CRYAB NAMPT BIN1 ABAT PMP2
C1R NID1 TMOD1 TMEM158 DEPP1 GREB1 NLGN4X BAMBI JAM3 GAP43 C1S OLFML3 TFF1 AHSG PEG10 STMN2 GATM NDN C3 PLLP LAMA2 TNNI2 H2BC5 MIA SLPI
OGN TIMP3 APOA2 CSRP3 COLEC12 CIB1 CD59 FABP1 AQP3 REEP1 DMD GPX1 SELENOW CX3CR1 MT1M L1CAM C7 COG2 TPM3 RER1 FMO1 COLEC11 EMP1 MYBPC2 PTPRN2
LAMB1 MYH3 RGL1 GPM6B EEF1A2 SKIC8 TMEM100 STEAP1 EFEMP1 IGFBP2 GLT8D2 PROM1 PTPRZ1 ENO3 ATRAID NRN1 DKK1 PSMB10 LDB3 APOD PUF60 SMPX SSPN PHLDA1 MYH2
KLF2 WNT5A CXCL12 SLC26A3 DYNLL1 PCSK1 PADI2 CNR1 GPC3 SPRY2 H1-10 COPS7A MYL11 PLCE1 TYRP1 IL17RB KRT15 MAL PITX3 NT5E CLCA4 SPRY4 SLC2A3 CYBA MT3
ATP2A1 SDF4 DRC9 RPA2 KLK11 LIMA1 MYO1C IKBKE LRRC17 ECM2 PLSCR4 EPAS1 SHOX2 SECTM1 USP11 PDLIM4 SPINK4 FMOD ROBO1 AGR2 KDELR3 RELN NES SOD3

Decreased expression (249):
LSM5, NFKBIE, IKZF1, CXCL9, CSTA, FRS2, LYZ, SERPINB9, FYB1, MNDA, SFN, QPCT, SRC, SLC39A8, AIM2, TLR2, CCL19, WT1, CXCL13, DEGS1, ABHD4, CUX1, CXCL10, KRT6A, COXFA4L2,
NETO2, SIRT3, TNC, TXNDC9, SFTPC, GZMK, GRB7, CHIT1, CYFIP2, CXADR, ELANE, PCP4, GCA, CPA3, RASA4, S100A12, MMP9, GAB2, CYBB, FBN2, CCL18, CAMP, TGM2, CTBP2, SLC16A1,
PAK1, AZU1, BLNK, SIRPA, CSF3R, ZNF589, SLC6A8, NVL, STK26, FGD6, S100A2, ITGA3, GZMB, SLC7A1, HYOU1, PNN, FZD5, SLC3A1, THOC2, PLXNC1, PLEK, ESR1, LGALS2, LRRFIP1, LUC7L3,
CD2, RNASE2, BID, SLC31A2, CXCL11, FBXW7, SELL, ARID4B, TFEC, FNBP1L, DACH1, F5, MCOLN1, SEC61B, PIAS1, RAB32, PHIP, AHNAK2, FBP1, MS4A1, VWF, ATF7IP, MICALL1, DTX4, RAB3B,
NUP107, SEC62, SLC19A1, PLAU, CIAO3, SLC7A11, RBM25, VEGFA, FUBP1, SPART, MYRF, KIF14, SLAMF7, RIPOR2, DEFB1, NQO2, CD200, COL4A5, GZMA, JMJD1C, PDGFC, GRB14, MAP7, RGS5, RERE,
HSPA13, IDO1, MED13, SPRR1B, ADAT1, LDOC1, ADAMDEC1, EMX2, HLA-DQA1, LTA4H, MTF2, PKD2, ZMIZ1, CDH6, ENO2, TNFAIP8, RNF130, MIS18BP1, IRAG2, TLE4, UPF2, PTHLH, SH3BGRL, SAXO6, GPR183,
CST7, MPO, CORO1C, KLF7, BTG3, P2RY13, REG1A, ZNF652, KDR, S100A9, FCN1, GNAQ, RBM26, POU2F1, IGSF6, POLG2, ATP8B1, RNASE3, TMEM63A, GGCT, PLXNB1, PIK3R1, CDK2AP2, SHTN1, PF4,
GAL3ST1, RAPSN, RIT1, ACTN1, TARS1, GPATCH8, ZNF430, TMEM131, MS4A3, ZMYM2, KRT18, SLC7A7, PNISR, RTN1, STX3, MDM2, SLAMF8, SFTPA2, MAN2A1, KBTBD11, GALNT14, USP25, N4BP2L2, RNASE6, FPR3,
KLF13, CHD9, SEL1L3, CD151, JADE1, FCER1G, SULT1C2, AKR1B1, GJA1, TPSAB1, HAUS2, PKP4, PUM1, NAGK, CYTIP, REV1, EIF5B, NUSAP1, STK39, ZNF721, MICAL2, RBM4, PRKACB, SACS, PLA2G7,
NFE2L3, ANKRD11, CCDC92, CERS6, RESF1, HAL, CTSG, GARS1, RRBP1, RSF1, PFKL, ANO10, RGS13, TUT4, POU5F1P3, RAPGEF2, AGTPBP1, EIF2AK3, UCHL1, RPS6KB1, FEM1B, SFTPD, SEC61G, SEMA4A

Set: STAT6
signal transducer and activator of transcription 6, interleukin-4 induced. The protein encoded by this gene is a member of the STAT family of transcription factors. In response to cytokines and growth factors, STAT family members are phosphorylated by the receptor associated kinases, and then form homo- or heterodimers that translocate to the cell nucleus where they act as transcription activators. This protein plays a central role in exerting IL4 mediated biological responses. It is found to induce the expression of BCL2L1/BCL-X(L), which is responsible for the anti-apoptotic activity of IL4. Knockout studies in mice suggested the roles of this gene in differentiation of T helper 2 (Th2) cells, expression of cell surface markers, and class switch of immunoglobulins. Alternative splicing results in multiple transcript variants.[provided by RefSeq, May 2010] (NCBI Entrez Gene Database, 6778)
Link: https://ncbi.nlm.nih.gov/gene/6778
